Gene list: CRCGN009_HEPG2_24H:F23
Species: Homo sapiens
Database: Harmonizome dataset Carcinogenome Chemical Perturbation Carcinogenicity Signatures
Description: kepone 2.46 um perturbation at 24 h in HEPG2 (Carcinogenome)
Set type: small molecule perturbation
Association: gene-small molecule perturbation associations by differential expression of gene following small molecule perturbation
Measurement: gene expression by L1000 assay

Increased expression (36):
- RRS1 (regulator of ribosome synthesis 1)
- BLMH (bleomycin hydrolase)
- HERC6 (HECT and RLD domain containing E3 ubiquitin protein ligase family member 6)
- ABCC5 (ATP binding cassette subfamily C member 5)
- TBPL1 (TATA-box binding protein like 1)
- PEX11A (peroxisomal biogenesis factor 11 alpha)
- MEST (mesoderm specific transcript)
- PLSCR1 (phospholipid scramblase 1)
- PLS1 (plastin 1)
- RELB (RELB proto-oncogene, NF-kB subunit)
- STIMATE (STIM activating enhancer)
- TRIM13 (tripartite motif containing 13)
- NOSIP (nitric oxide synthase interacting protein)
- SOCS2 (suppressor of cytokine signaling 2)
- KDM5A (lysine demethylase 5A)
- PRR15L (proline rich 15 like)
- GATA3 (GATA binding protein 3)
- LPAR2 (lysophosphatidic acid receptor 2)
- TBC1D31 (TBC1 domain family member 31)
- IQGAP1 (IQ motif containing GTPase activating protein 1)
- TNFSF10 (TNF superfamily member 10)
- GIMAP4 (GTPase, IMAP family member 4)
- CXCL2 (C-X-C motif chemokine ligand 2)
- CISD1 (CDGSH iron sulfur domain 1)
- TENT4A (terminal nucleotidyltransferase 4A)
- NLRP4 (NLR family pyrin domain containing 4)
- GPATCH8 (G-patch domain containing 8)
- GATA2 (GATA binding protein 2)
- RAI14 (retinoic acid induced 14)
- LPAR6 (lysophosphatidic acid receptor 6)
- SLC6A8 (solute carrier family 6 member 8)
- NOTCH4 (notch receptor 4)
- SLC27A3 (solute carrier family 27 member 3)
- RB1 (RB transcriptional corepressor 1)
- PMM2 (phosphomannomutase 2)
- CLEC7A (C-type lectin domain containing 7A)

Decreased expression (37):
- ZDHHC6 (zDHHC palmitoyltransferase 6)
- KDM3A (lysine demethylase 3A)
- POLR2I (RNA polymerase II subunit I)
- VAT1 (vesicle amine transport 1)
- COG2 (component of oligomeric golgi complex 2)
- IARS2 (isoleucyl-tRNA synthetase 2, mitochondrial)
- HMGCS1 (3-hydroxy-3-methylglutaryl-CoA synthase 1)
- HERPUD1 (homocysteine inducible ER protein with ubiquitin like domain 1)
- DERA (deoxyribose-phosphate aldolase)
- CASP7 (caspase 7)
- COX6B1 (cytochrome c oxidase subunit 6B1)
- VDAC1 (voltage dependent anion channel 1)
- ZMIZ1 (zinc finger MIZ-type containing 1)
- SLC35F2 (solute carrier family 35 member F2)
- TMEM147 (transmembrane protein 147)
- PTPRK (protein tyrosine phosphatase receptor type K)
- RRP12 (ribosomal RNA processing 12 homolog)
- TBCB (tubulin folding cofactor B)
- CAPNS1 (calpain small subunit 1)
- PRPF4 (pre-mRNA splicing tri-snRNP complex factor PRPF4)
- GPATCH1 (G-patch domain containing 1)
- EDEM1 (ER degradation enhancing alpha-mannosidase like protein 1)
- ZNF146 (zinc finger protein 146)
- UBE3C (ubiquitin protein ligase E3C)
- RNF167 (ring finger protein 167)
- ZNF586 (zinc finger protein 586)
- DCK (deoxycytidine kinase)
- FASTKD5 (FASTK mitochondrial RNA regulator 5)
- CCDC85C (coiled-coil domain containing 85C)
- FIS1 (fission, mitochondrial 1)
- SDHAF1 (succinate dehydrogenase complex assembly factor 1)
- DSN1 (DSN1 component of MIS12 kinetochore complex)
- SDHB (succinate dehydrogenase complex iron sulfur subunit B)
- NVL (nuclear VCP like)
- MAP4K4 (mitogen-activated protein kinase kinase kinase kinase 4)
- TMEM38B (transmembrane protein 38B)
- CRELD2 (CRELD disulfide isomerase 2)
